Organism: Homo sapiens
Source: CM4AI KOLF21J CRISPRi Gene Perturbation Atlas, Harmonizome

Up-regulated genes (297):
STARD6, SERPINB3, DEFB124, DMRTC1, TGM5, GLT6D1, HRG, GOLGA8T, PLEKHA5, FXYD2, SH3YL1, TCEAL4, FAM228A, IFIT2, CNTFR, LSS, ACRBP, SAP30L, H2BC1, TIAM2, CCDC47, CHRND, CAPN11, ARFRP1, DNAJC22,
ZACN, LRP1B, IGIP, TMDD1, P2RX1, MAP3K10, SPI1, CLIP4, SLC28A3, C4orf17, PRTN3, GAL, GSC, ALPK2, CYP4B1, SHC3, SIRAL2, USP50, ZNF467, OPA1, LRPAP1, RGCC, C13orf46, KCNK9, DSG1,
MX1, MLH1, GOLGA7B, OTP, TAMM41, DMRTB1, TNFRSF6B, OR51M1, ASGR2, NFIX, ELAVL3, GOLGA8J, DDR1, EBI3, PTGFR, MAB21L3, GJB5, TCF7L2, HBB, AICDA, ZC3H12D, RNASE6, DEFB118, CTTNBP2NL, CFAP45,
KCNT1, ANKRD33, NBPF8, FATE1, TBXT, SALL4, RNASE9, OSTM1, ZNF503, SDR9C7, LUZP4, HSD3B2, TMEM72, EPOP, SYNDIG1, GZMM, SPDYE11, ACY3, UGT2B4, CYTH4, KLHL1, TMEM132E, EML4, LEFTY1, TLX2,
MUSTN1, POU3F3, CKLF, LINGO1, SETSIP, SLC12A8, TEKTIP1, PCDH8, ACTL10, ATG13, ANKRD44, SLC46A2, FLNB, CABLES2, PVRIG, ISM2, TMEM244, NRCAM, USP12, SCRT1, CLEC3A, GDA, GSTA2, NOTCH2NLR, ANKS4B,
TRMO, NODAL, TM4SF20, CASQ1, AMER3, TRPM5, RB1, ZNG1B, IMPG1, TTC24, ADGRG5, TRPV2, SPTY2D1, ZFYVE1, HDAC6, CCR6, C19orf81, ATOH1, COPZ2, SAP25, DDTL, LRTM3, TBX20, MRLN, QPRT,
CR1, ETV2, SLC39A8, TLDC2, EFCAB3, TESC, CORO1B, FOXA1, OR2T8, LOC124900467, SIGLEC15, ADGRG4, PCDHGA12, UBA1, FANCE, GPR157, PINLYP, ORAI2, DLL4, GJB4, ASAH2, CD38, HBZ, H2AC1, GRIN2C,
RAD52, ANKRD46, DDN, PLAAT2, EPCAM, MORC1, TMEM86B, FGF7, JPT1, ODAPH, GPR37L1, VPS33A, WEE2, KIAA0825, UPB1, MAGEA4, HTRA4, MAP1A, PRND, ASZ1, TSPAN32, PAX7, FAM240A, GNLY, RECQL4,
CGAS, SNAI2, GNG13, KCNK4, DNAAF9, SLFN12L, LIPE, IL10RA, VSX2, SLC1A3, CRIM1, SIAH3, DDA1, CHRM4, CD274, DPRX, CCL5, IL17REL, DEFB131B, KCNMB1, APOBEC3C, ERVV-1, TAS1R1, ZNG1A, GPR61,
RELCH, TCF21, GATA6, ASCL5, GPR179, CPSF4L, GPR33, RAB6D, NPAS4, BATF, CD3G, TPPP, C1orf185, DYNAP, GAK, UBE2D4, AGTR1, ADD3, ANGPTL6, NXPE1, ITGAM, VXN, OR10A4, SLC25A2, KLF2,
STMN4, SLC30A4, SCGB1A1, HS6ST2, SPA17, TMEM89, PATE2, NYX, PCDHB11, METTL2A, OPRM1, ZSCAN5B, OR5A2, IL3, SCGN, ARSH, MARK3, ATP6V1E1, PRKAR1A, CTCFL, ZNF132, RNASE10, ZNF547, METTL21A, GOLGA6L4,
CAPN14, FAM167A, SPRED2, TAF2, SREK1, PPEF1, CABP4, PLB1, GFM2, HEYL, FGD2, PTGIR, ABCB11, PCDHGA11, WRNIP1, AMIGO1, SSTR5, NPIPA8, RPL22L1, TMEM217, LRG1, HHLA2

Silenced gene: RLIM
